Gene list: Benztropine (mesylate)_HepG2/C3A
Species: Homo sapiens
Database: Harmonizome dataset Tahoe Therapeutics Tahoe 100M Perturbation Atlas
Description: Benztropine (mesylate) perturbation in HepG2/C3A cell line (Tahoe Therapeutics)
Set type: drug perturbation
Association: gene-drug perturbation associations by differential expression of gene following drug perturbation
Measurement: gene expression by RNA-seq

Increased expression (100):
- IGF2 (insulin like growth factor 2)
- C3 (complement C3)
- SERPINE1 (serpin family E member 1)
- APOB (apolipoprotein B)
- FN1 (fibronectin 1)
- ITGA2 (integrin subunit alpha 2)
- IGFBP1 (insulin like growth factor binding protein 1)
- DSPP (dentin sialophosphoprotein)
- SPTBN1 (spectrin beta, non-erythrocytic 1)
- ERRFI1 (ERBB receptor feedback inhibitor 1)
- GPAM (glycerol-3-phosphate acyltransferase, mitochondrial)
- GPC6 (glypican 6)
- MAML2 (mastermind like transcriptional coactivator 2)
- VEGFA (vascular endothelial growth factor A)
- SORL1 (sortilin related receptor 1)
- ELL2 (elongation factor for RNA polymerase II 2)
- SAMD4A (sterile alpha motif domain containing 4A)
- LRMDA (leucine rich melanocyte differentiation associated)
- ARHGAP9 (Rho GTPase activating protein 9)
- SOS1 (SOS Ras/Rac guanine nucleotide exchange factor 1)
- NPAS2 (neuronal PAS domain protein 2)
- PLCB1 (phospholipase C beta 1)
- EEF1A1 (eukaryotic translation elongation factor 1 alpha 1)
- IGF1R (insulin like growth factor 1 receptor)
- ABTB3 (ankyrin repeat and BTB domain containing 3)
- BNIP3 (BCL2 interacting protein 3)
- EEF2 (eukaryotic translation elongation factor 2)
- MALRD1 (MAM and LDL receptor class A domain containing 1)
- MYH9 (myosin heavy chain 9)
- SERPINA3 (serpin family A member 3)
- AHNAK (AHNAK nucleoprotein)
- CCL20 (C-C motif chemokine ligand 20)
- DHRS3 (dehydrogenase/reductase 3)
- PLAC8 (placenta associated 8)
- TRIP12 (thyroid hormone receptor interactor 12)
- SMAD3 (SMAD family member 3)
- ITGA1 (integrin subunit alpha 1)
- PPARD (peroxisome proliferator activated receptor delta)
- SNTB1 (syntrophin beta 1)
- RALGAPA2 (Ral GTPase activating protein catalytic subunit alpha 2)
- FLNB (filamin B)
- WWTR1 (WW domain containing transcription regulator 1)
- ZMIZ1 (zinc finger MIZ-type containing 1)
- RERE (arginine-glutamic acid dipeptide repeats)
- APLP2 (amyloid beta precursor like protein 2)
- NKD1 (NKD inhibitor of Wnt signaling pathway 1)
- IMMP2L (inner mitochondrial membrane peptidase subunit 2)
- ANKRD11 (ankyrin repeat domain 11)
- DNAH17 (dynein axonemal heavy chain 17)
- CFB (complement factor B)
- VPS54 (VPS54 subunit of GARP complex)
- DOCK5 (dedicator of cytokinesis 5)
- FTH1 (ferritin heavy chain 1)
- CTNNA1 (catenin alpha 1)
- ARHGEF12 (Rho guanine nucleotide exchange factor 12)
- TNS1 (tensin 1)
- SPRED2 (sprouty related EVH1 domain containing 2)
- KAT6A (lysine acetyltransferase 6A)
- NFE2L1 (NFE2 like bZIP transcription factor 1)
- VPS13B (vacuolar protein sorting 13 homolog B)
- MSI2 (musashi RNA binding protein 2)
- SMYD3 (SET and MYND domain containing 3)
- MBD5 (methyl-CpG binding domain protein 5)
- EIF4G2 (eukaryotic translation initiation factor 4 gamma 2)
- CNKSR3 (CNKSR family member 3)
- HS2ST1 (heparan sulfate 2-O-sulfotransferase 1)
- DSCAM (DS cell adhesion molecule)
- LRBA (LPS responsive beige-like anchor protein)
- FBF1 (Fas binding factor 1)
- PDGFB (platelet derived growth factor subunit B)
- SVIL (supervillin)
- HIF1A (hypoxia inducible factor 1 subunit alpha)
- P4HA1 (prolyl 4-hydroxylase subunit alpha 1)
- PTPRG (protein tyrosine phosphatase receptor type G)
- IL4R (interleukin 4 receptor)
- AAK1 (AP2 associated kinase 1)
- BCAR3 (BCAR3 adaptor protein, NSP family member)
- HLF (HLF transcription factor, PAR bZIP family member)
- MDM2 (MDM2 proto-oncogene)
- CCDC146 (coiled-coil domain containing 146)
- TNFSF14 (TNF superfamily member 14)
- MYO1D (myosin ID)
- SPSB1 (splA/ryanodine receptor domain and SOCS box containing 1)
- SHB (SH2 domain containing adaptor protein B)
- MCL1 (MCL1 apoptosis regulator, BCL2 family member)
- RPN1 (ribophorin I)
- GLIS3 (GLIS family zinc finger 3)
- TMEM45B (transmembrane protein 45B)
- UBR4 (ubiquitin protein ligase E3 component n-recognin 4)
- HPCAL1 (hippocalcin like 1)
- SKI (SKI proto-oncogene)
- ATXN1 (ataxin 1)
- ASAP2 (ArfGAP with SH3 domain, ankyrin repeat and PH domain 2)
- PTPRJ (protein tyrosine phosphatase receptor type J)
- RALGAPB (Ral GTPase activating protein non-catalytic subunit beta)
- F11R (F11 receptor)
- ITGB5 (integrin subunit beta 5)
- TBC1D22A (TBC1 domain family member 22A)
- OSMR (oncostatin M receptor)
- UBASH3B (ubiquitin associated and SH3 domain containing B)

Decreased expression (100):
TPT1, FTL, APOA2, RPS6, GPC3, TMSB10, RPLP1, RPS24, MT2A, GAPDH, HMGA1, RPL35A, RPS19, GNAS, TIMP1, RPL23, RPL11, RPL34, RPS8, SCD, RPL12, RPLP0, RPS23, RPL31, LDHA,
MARCKS, HSP90AA1, RBM39, NPR2, RPS5, RPS12, WDR45B, AHSG, PLIN2, PNRC1, RPL5, ISG15, RPL26, APOE, RPL9, RPL37A, LOC112694756, RPLP2, RPL32, PLOD2, RPL8, HSPD1, RPS25, TAX1BP1, VDAC1,
RPS21, RACK1, RPS20, RPL19, RPS14, ACTG1, RPS16, RPL37, AMBP, RPL10A, ATP1B1, RPL27A, KIF21A, PDLIM5, ZBTB20, TNFAIP3, FMNL2, SESTD1, FRMD5, EEF1G, RPL7, HSPA5, ERO1A, APOA1, SEC62,
ARIH1, RPS11, ARL6IP1, RPL39, TXNRD1, LYZ, ANKRD1, RPL15, CCT4, RPS17, IER3, LMCD1, ARHGAP18, RPL4, ID2, SLC38A1, IFITM1, HSPH1, PKM, NDRG1, ASPH, INSIG2, CCT6A, SEC31A, FAM107B
